haloperidol-6163
Homo sapiens, Harmonizome dataset CMAP Signatures of Differentially Expressed Genes for Small Molecules

Set type: small molecule perturbation
Association: gene-small molecule associations by differential expression of gene following small molecule perturbation
Measurement: gene expression by microarray

Increased expression (100):
- PEX11A (peroxisomal biogenesis factor 11 alpha)
- PRDM10 (PR/SET domain 10)
- NOD2 (nucleotide binding oligomerization domain containing 2)
- MRNIP (MRN complex interacting protein)
- HNMT (histamine N-methyltransferase)
- TRMT44 (tRNA methyltransferase 44 homolog)
- SH3BP2 (SH3 domain binding protein 2)
- AQP9 (aquaporin 9)
- P2RX5 (purinergic receptor P2X 5)
- KCNAB1 (potassium voltage-gated channel subfamily A regulatory beta subunit 1)
- GAD2 (glutamate decarboxylase 2)
- IQSEC1 (IQ motif and Sec7 domain ArfGEF 1)
- DLK2 (delta like non-canonical Notch ligand 2)
- POU2F3 (POU class 2 homeobox 3)
- DOCK6 (dedicator of cytokinesis 6)
- CDK10 (cyclin dependent kinase 10)
- CLDN3 (claudin 3)
- ATP10A (ATPase phospholipid transporting 10A (putative))
- PDCD6 (programmed cell death 6)
- DNAJB2 (DnaJ heat shock protein family (Hsp40) member B2)
- COXFA4L2 (cytochrome c oxidase hypoxia associated subunit FA4L2)
- ITGB5 (integrin subunit beta 5)
- KCNJ13 (potassium inwardly rectifying channel subfamily J member 13)
- COL1A1 (collagen type I alpha 1 chain)
- SIT1 (signaling threshold regulating transmembrane adaptor 1)
- TIMELESS (timeless circadian regulator)
- MST1 (macrophage stimulating 1)
- CAPN9 (calpain 9)
- FAS (Fas cell surface death receptor)
- PDE10A (phosphodiesterase 10A)
- SH3BGR (SH3 domain binding glutamate rich protein)
- BCAS1 (brain enriched myelin associated protein 1)
- TCP10L3 (t-complex 10 like 3 (pseudogene))
- PARP3 (poly(ADP-ribose) polymerase family member 3)
- BCL2 (BCL2 apoptosis regulator)
- ANXA2P3 (annexin A2 pseudogene 3)
- RAB7A (RAB7A, member RAS oncogene family)
- VPS13B (vacuolar protein sorting 13 homolog B)
- SOX10 (SRY-box transcription factor 10)
- TFF2 (trefoil factor 2)
- ATN1 (atrophin 1)
- SOCS3 (suppressor of cytokine signaling 3)
- PLD3 (phospholipase D family member 3)
- B3GNT4 (UDP-GlcNAc:betaGal beta-1,3-N-acetylglucosaminyltransferase 4)
- DRD2 (dopamine receptor D2)
- HYAL1 (hyaluronidase 1)
- HOXA10 (homeobox A10)
- KLF12 (KLF transcription factor 12)
- GUK1 (guanylate kinase 1)
- SYCE1L (synaptonemal complex central element protein 1 like)
- MIOS (meiosis regulator for oocyte development)
- ULBP1 (UL16 binding protein 1)
- CALCR (calcitonin receptor)
- TRIM23 (tripartite motif containing 23)
- COBLL1 (cordon-bleu WH2 repeat protein like 1)
- IL16 (interleukin 16)
- GJA1 (gap junction protein alpha 1)
- GK2 (glycerol kinase 2)
- BTN2A3P (butyrophilin subfamily 2 member A3, pseudogene)
- HTR3A (5-hydroxytryptamine receptor 3A)
- POLR3F (RNA polymerase III subunit F)
- ALDH1A3 (aldehyde dehydrogenase 1 family member A3)
- FASTKD4 (FASTK mitochondrial RNA regulator 4)
- SPAG6 (sperm associated antigen 6)
- RASGRP2 (RAS guanyl releasing protein 2)
- LBP (lipopolysaccharide binding protein)
- IL22RA1 (interleukin 22 receptor subunit alpha 1)
- MUC3A (mucin 3A, cell surface associated)
- UBE3A (ubiquitin protein ligase E3A)
- SLC4A4 (solute carrier family 4 member 4)
- CYP2W1 (cytochrome P450 family 2 subfamily W member 1)
- ZNF254 (zinc finger protein 254)
- SPOCK2 (SPARC (osteonectin), cwcv and kazal like domains proteoglycan 2)
- SPTLC2 (serine palmitoyltransferase long chain base subunit 2)
- ETV1 (ETS variant transcription factor 1)
- NR4A2 (nuclear receptor subfamily 4 group A member 2)
- PHEX (phosphate regulating endopeptidase X-linked)
- ONECUT2 (one cut homeobox 2)
- GABBR2 (gamma-aminobutyric acid type B receptor subunit 2)
- MC1R (melanocortin 1 receptor)
- SMIM14 (small integral membrane protein 14)
- RPL10L (ribosomal protein L10 like)
- KCNK12 (potassium two pore domain channel subfamily K member 12)
- OAS2 (2'-5'-oligoadenylate synthetase 2)
- ASPHD1 (aspartate beta-hydroxylase domain containing 1)
- NIPAL2 (NIPA like domain containing 2)
- CDC14A (cell division cycle 14A)
- SYNDIG1 (synapse differentiation inducing 1)
- AFF4 (ALF transcription elongation factor 4)
- PAFAH2 (platelet activating factor acetylhydrolase 2)
- KCNJ5 (potassium inwardly rectifying channel subfamily J member 5)
- GAS1 (growth arrest specific 1)
- VPS53 (VPS53 subunit of GARP complex)
- F2R (coagulation factor II thrombin receptor)
- ZNF93 (zinc finger protein 93)
- KCNJ14 (potassium inwardly rectifying channel subfamily J member 14)
- KLHL36 (kelch like family member 36)
- ZNF154 (zinc finger protein 154)
- B9D1 (B9 domain containing 1)
- ZFHX2 (zinc finger homeobox 2)

Decreased expression (100):
A1CF, ACP6, ACTR8, ADGRE1, AGBL5, AGPAT3, AKTIP, AMT, ASH1L, ATXN2L, BAHD1, C5, CDR2L, CHPF, COLQ, CTAGE9, DDN, DGCR11, DNMBP, DNMT3B, DUSP8, EGR2, EIF5A2, ERCC6, FAM86B1,
GAA, GEMIN8, GLCE, GNG4, GPATCH2L, GPR35, GTF3C5, H1-5, HLA-DMB, IFI44L, IFIT2, IFIT3, IL4R, INO80D, KATNBL1, KCNK5, KLRG1, L2HGDH, LAMB3, LIN7B, LRP5, MAP3K1, MAPKBP1, MATK, MEFV,
MICOS10P1, MINDY3, MRAS, MTA2, MUL1, MVP, MYO15A, NT5M, OAS1, P2RY1, PFN2, PGPEP1, PITX2, PLOD2, PMP22, PNOC, PRKAB2, PRRG2, PTPRS, PWAR5, PYGB, RAB3A, RFNG, RHBDF1, RIN2,
RPL23AP32, SCUBE3, SEC31B, SLC16A6, SLC35F6, SNAI1, SNHG20, SPATA20, SREBF1, ST8SIA5, TET3, THAP7, TICAM1, TIMM50, TMEM62, TRAF1, TUBA3C, ULK1, UPB1, URGCP, USP5, ZDHHC14, ZKSCAN8, ZNF701, ZNF76
